Gene set: Doxorubicin (hydrochloride)_LOX-IMVI
Species: Homo sapiens
Database: Harmonizome dataset Tahoe Therapeutics Tahoe 100M Perturbation Atlas
Description: Doxorubicin (hydrochloride) perturbation in LOX-IMVI cell line (Tahoe Therapeutics)
Set type: drug perturbation
Association: gene-drug perturbation associations by differential expression of gene following drug perturbation
Measurement: gene expression by RNA-seq

Increased expression (100):
EEF2, MDM2, PCBP2, POLR2A, FLNA, EPB41L2, TMSB10, PPP1R15A, RPL13A, EPHA4, SLC5A3, FLRT2, TENT5A, EEF1G, GLS2, CD109, FGFR1, APLP2, ADAM9, ANXA2, MRPS6, YBX1, RPSA, ARL6IP1, MLEC,
EIF4A1, TPM3, NOPCHAP1, DDB2, CANX, APAF1, PTPRK, REV3L, SUPT5H, OGA, ARID4B, CALR, SERPINE1, POLH, PLK2, BSG, NFE2L1, HSP90B1, RPS19, FN1, RPS4X, CSMD3, PDIA3, DDX5, SERINC5,
CSNK1G1, FTH1, DERA, FDXR, XPC, GNAS, RRM2B, ATP1A4, PTCHD4, ANP32A, ETNK1, RBPJ, DRAP1, NCOA2, HLA-E, GANAB, PIK3C2A, CXCL8, FBXW7, HYOU1, TOP1, ATF3, NSUN6, SMAP2, COL6A1,
SNAPC1, COL27A1, EIF3A, LNPK, CCNL1, RNF213, RPS12, HELZ, KDM5B, FBXO22, PKM, CDK19, E2F7, PDIA6, RPS3, DGKH, CCT7, TIGAR, TSGA10, FLNC, EEF1D, SECISBP2, CDPF1, TNFRSF10B, ANXA4

Decreased expression (100):
GAPDH, EXT1, EFNA5, ACTG1, GPC6, PLOD2, DTNA, ASPH, USP34, PLEKHA5, PRKG1, JMJD1C, ERRFI1, CALD1, PTK2, TPT1, RUNX1, RPS6, NAV1, RTN4, ABL2, MCTP1, ANO6, SMURF2, NEDD4L,
ALCAM, LDHA, EIF1, NF1, SAMD4A, MT2A, SMYD3, PBX3, SLC8A1, SAMD3, RPS2, ZEB1, POTEF, ADAMTS6, MAML2, SBF2, TRIO, FNDC3B, ADAM19, PTPRG, IMMP2L, ERBIN, CDK6, PICALM, GBE1,
KIAA1549L, SIPA1L1, TMPRSS15, DPYD, FOXP1, TXNRD1, IGF2BP2, VPS13B, FTL, TAS2R14, FRMD6, BRD2, EIF4G3, MAP3K20, ZNF292, NPM1, ZSWIM6, ANKRD28, ELL2, OSBPL8, BRIP1, RPS25, MAP4K4, LIMS1, TM4SF1,
SLC38A2, DLG1, CD44, PPP3CA, AKAP12, TXNIP, RPS23, MACF1, BIRC6, BCAR3, SP100, NABP1, CFAP251, AKT3, VCL, ATXN1, RPL38, NBAS, VIM, CCDC91, PTPRD, ABL1, ANKRD12, DST, BPTF
